NR1I2
Homo sapiens, Harmonizome dataset CM4AI KOLF21J CRISPRi Gene Perturbation Atlas

nuclear receptor subfamily 1, group I, member 2. This gene product belongs to the nuclear receptor superfamily, members of which are transcription factors characterized by a ligand-binding domain and a DNA-binding domain. The encoded protein is a transcriptional regulator of the cytochrome P450 gene CYP3A4, binding to the response element of the CYP3A4 promoter as a heterodimer with the 9-cis retinoic acid receptor RXR. It is activated by a range of compounds that induce CYP3A4, including dexamethasone and rifampicin. Several alternatively spliced transcripts encoding different isoforms, some of which use non-AUG (CUG) translation initiation codon, have been described for this gene. Additional transcript variants exist, however, they have not been fully characterized. [provided by RefSeq, Jul 2008] (NCBI Entrez Gene Database, 8856)

Set type: gene perturbation
Association: gene-gene perturbation associations by differential expression of gene A following perturbation of gene B
Measurement: gene expression by RNA-seq

Increased expression (254):
TEX19, CAPN3, GMNC, POTEJ, UNC5CL, TTLL8, PTGDS, SLC9C2, IL40, BRINP2, PLA2G4B, ST18, MAGIX, PCDHGA5, DRD3, GALNT15, TUBB8, CFAP74, PCDH8, ACRBP, GFY, SNAI2, DDX4, SPACDR, TMEM52B,
MISP, TMEM31, GPR20, PRAMEF20, FOXA1, OSGIN1, CCL5, THRSP, ELSPBP1, GCKR, AADACL4, DSG3, PAX8, TBR1, MS4A15, GNRHR, LBX2, B3GNT8, RASSF6, ZAP70, SP6, HMX3, LDHC, ACY3, TMEM121,
S100A5, SHISA7, TNS4, ARRDC2, GLRA3, SPP2, SLC28A2, PSCA, TTLL2, DLL4, MYL7, SPMIP7, DERPC, NECTIN4, OPRM1, VN1R1, ACER1, SIM1, ATP13A4, SPI1, SPMAP1, SPRR2E, HTD2, FAM237B, FAM240C,
LNC-LBCS, ZNF593OS, CD8B2, SMIM35, MINDY4B, LY6L, CCDC197, CHCT1, GARIN1A, PKD2L1, C1QTNF9B, TMPRSS6, NTRK1, FER1L6, INHBB, COLEC10, BSND, NHLRC1, HTR5A, TMEM176A, TRIM15, ZEB2, PVRIG, KLHL31, SAG,
KCND3, ATP4B, POU2F3, GPR83, C7, S100P, HAPLN2, CXCL16, PTP4A1, ZFP57, NMUR2, PLCD4, STMND1, CISH, SPHKAP, PLEKHS1, CMTM5, CMTM2, OR8H1, SPEF1, CLRN2, SLC38A3, FITM1, NR2E1, EPX,
SP100, POU3F2, BCL2L15, PLGLB2, MAEL, PTPN22, SST, FBXO40, PCDHGA4, OR56A3, CLDN34, C22orf42, CYSLTR1, TTC9B, CLEC4C, CYP2A6, URAD, IGFBP7, COL17A1, MYF5, MUC19, CHST5, DNAJB13, LMOD2, WNT7B,
CSF2RB, TBC1D10C, POTEH, GPAT2, DLEC1, RAB7B, OR52N2, LOXL4, GPD1, EPN3, GHRH, MNX1, SLC38A11, CD34, RHOJ, DHRS9, ART1, SGCA, NWD2, PF4V1, SLX1B, ZPBP, SULT1C4, PRAP1, TSKS,
TRPM8, MYH7B, ALLC, CAPSL, TEX36, ASAH2, DEFB134, TTC36, HAPLN1, XPC, MYO1D, PRR14, CHMP5, ANG, RBP2, PCDHA6, MYO7A, DUSP13B, DUSP15, ALPK1, RASGRP3, APOBEC2, CD164L2, ENGASE, PHACTR2,
LILRB3, UCK2, MRPL35, FAS, ADD3, DDX28, GLMN, CCNYL1, TTC39C, MYT1, RHBG, KIF13B, NALF2, CLSTN1, SNX7, FAM24B, TPX2, ABI3BP, KLLN, SLC22A17, POGLUT3, OLA1, LMO1, GJA5, KYAT3,
LNX2, POPDC3, UBA1, NT5DC1, GPANK1, POLG, PDCD4, HABP4, CNTLN, IP6K1, MICAL2, SUCLG2, JADE2, CELF1, PLSCR3, HS3ST2, THAP12, NAA16, SPCS1, KLF12, PRPF31, ZNF667, ZNF790, FANCE, ATP5F1D,
CDYL2, TMCC3, CEP131, ZSWIM7

Decreased expression (103):
SLC5A2, SLC34A2, PCDHB9, GIP, IZUMO1, ALAS2, NPPA, CYP2F1, PRRT4, ZNF703, SPDYE6, P2RY8, NOD2, TRAM1L1, COL20A1, TRIM73, FAM216B, RGPD1, FBXW9, STARD6, SHC4, TEKT3, BEAN1, TTC16, TRIM34,
SMIM41, MISP3, NPM2, ZNF831, SYT10, CRIP2, CD79B, EML5, OXSM, CHRNA4, NECAP1, FAM110C, PLAAT3, ARPC4, TCEAL1, CYP27A1, SLC29A4, RARB, ELN, RUBCNL, TRMT5, CEP68, GXYLT2, N4BP2L1, NR1H2,
CNOT11, TAF1, PLCG1, NEK7, AGBL3, TPO, CFAP92, NFS1, PCDH19, AKAP5, MAD1L1, PLPP7, MYO3B, ZWILCH, SEC22A, C6orf163, BCL6B, IGSF6, MYD88, CYP4V2, USP48, EIF2B5, DCAF1, GDPGP1, ZSCAN32,
RUFY1, PLSCR1, LRRC27, RPS27, IFT20, ARMH3, FDPS, NFX1, FAHD2B, PTEN, UBAP2, C8orf58, MAP1S, LPAR3, TLCD5, UBE3C, ARHGAP29, KIAA1958, LYRM4, NAT10, KIAA2012, TAF10, CCNC, TMEM107, WDR55,
ZCWPW1, DNTTIP2, ZNF799
